CPC007 A549 24H-jas07 010-10.0
Homo sapiens, Enrichr library LINCS L1000 Chem Pert

Set type: genes differentially expressed after treatment with a drug or compound
Resource: https://clue.io/

Up-regulated or higher (46):
- ADAM17 (ADAM metallopeptidase domain 17)
- ADAM20 (ADAM metallopeptidase domain 20)
- AFF1 (ALF transcription elongation factor 1)
- AP1M2 (adaptor related protein complex 1 subunit mu 2)
- APEH (acylaminoacyl-peptide hydrolase)
- APMAP (adipocyte plasma membrane associated protein)
- APOBEC3A (apolipoprotein B mRNA editing enzyme catalytic subunit 3A)
- ARID4B (AT-rich interaction domain 4B)
- ATG3 (autophagy related 3)
- ATP5PO (ATP synthase peripheral stalk subunit OSCP)
- BCKDHB (branched chain keto acid dehydrogenase E1 subunit beta)
- BMP8A (bone morphogenetic protein 8a)
- BPESC1 (blepharophimosis, epicanthus inversus and ptosis candidate 1)
- C2CD5 (C2 calcium dependent domain containing 5)
- CACNB1 (calcium voltage-gated channel auxiliary subunit beta 1)
- CCL18 (C-C motif chemokine ligand 18)
- CDC14B (cell division cycle 14B)
- CPNE6 (copine 6)
- CPOX (coproporphyrinogen oxidase)
- DIPK2B (divergent protein kinase domain 2B)
- DLGAP4 (DLG associated protein 4)
- DPYSL4 (dihydropyrimidinase like 4)
- FBLN1 (fibulin 1)
- FTSJ1 (FtsJ RNA 2'-O-methyltransferase 1)
- GABBR2 (gamma-aminobutyric acid type B receptor subunit 2)
- HLA-DRA (major histocompatibility complex, class II, DR alpha)
- IDI1 (isopentenyl-diphosphate delta isomerase 1)
- ILK (integrin linked kinase)
- ITGA5 (integrin subunit alpha 5)
- ITGA6 (integrin subunit alpha 6)
- LEPR (leptin receptor)
- LHFPL6 (LHFPL tetraspan subfamily member 6)
- LOX (lysyl oxidase)
- MSX1 (msh homeobox 1)
- OLFML2B (olfactomedin like 2B)
- OTOF (otoferlin)
- RENBP (renin binding protein)
- SNCA (synuclein alpha)
- TRIM13 (tripartite motif containing 13)
- ZNF329 (zinc finger protein 329)
- ZNF33B (zinc finger protein 33B)
- ZNF783 (zinc finger protein 783)
- ZNF79 (zinc finger protein 79)
- ZNHIT2 (zinc finger HIT-type containing 2)
- ZNHIT3 (zinc finger HIT-type containing 3)
- ZNHIT6 (zinc finger HIT-type containing 6)

Down-regulated or lower (54):
AKAP13, ALDH9A1, ALDOA, ANO2, AP1S1, ARHGEF2, ARHGEF6, ATG12, ATRX, BABAM2, BGN, BRCA2, BRD4, BTD, BZW1, CALCRL, CCND3, CD4, CENPN, CEP57, CHST3, CLEC1B, COPS8, CYP2A7, DDX10,
DDX28, DUSP3, ECEL1, FAM184A, GNA15, GNG5, GP9, GPRASP3, GUF1, HMOX1, HOXB8, ITFG2, ITGB3, KDM3A, LOC1720, MARS1, NALF2, NFATC3, NR2F6, PIK3C2B, PMPCA, PNLIPRP2, RARB, ST3GAL6, TAOK2,
TCEA2, TENT4A, ZWINT, ZXDB
